Organism: Homo sapiens
Source: Enrichr library LINCS L1000 Chem Pert
Set type: genes differentially expressed after treatment with a drug or compound
Resource: https://clue.io/

Up-regulated or higher (189):
ABCA4, ABCA5, ABCA6, ACTG1, ADAP1, ADH5, ADM, ADSL, AHNAK, AIF1, AIRIM, AKR1B1, ALDH3B1, ALDH7A1, ALG12, ANKRA2, ANP32A, AOX1, AP1M2, APMAP, AQP1, ARHGAP28, ARHGEF12, ARHGEF15, ARHGEF3,
ARIH1, ARPC2, ARRB2, ASIC2, ASMTL, ASPN, ASRGL1, ATF4, ATG9A, ATP11A, ATP11B, ATP2B1, ATP2C1, ATP6V1E1, ATRX, ATXN2L, AURKA, AZGP1P1, BAHCC1, BBIP1, BCKDHB, BCR, BLTP1, BLVRB, C10orf95,
C1orf35, C5, CA14, CA4, CACNA1D, CACNG4, CACNG5, CALM1, CAPN10, CAPZA2, CARMIL1, CASC3, CAV2, CCDC106, CCDC30, CCDC88C, CCHCR1, CCL5, CCR9, CD163, CD1C, CDC14B, CDC40, CEP131, CEP85,
CERS4, CHMP1B, CHRM2, CHRNA3, CHRNA4, CHRNA9, CIAPIN1, CLDN7, CLEC4A, CLEC4M, CLIP3, CLN8, CMAS, CNPY2, CREB3L1, CROCC, CUL9, CYP2A7, CYP51A1, DCTD, DDIT4, DDX31, DICER1, DKK3, DLEC1,
DNAI2, DTNA, DYRK1B, EFCAB14, EHMT1, EIF1AX, EIF2B3, EIF4E, EIF4EBP2, ELK4, EMSY, EN2, ERLIN1, ESR1, F11R, FAIM, FAM131B, FBXO9, FOXN3, FZD1, GABRB3, GLRX, GMCL1, GNB2, GPR22,
GRIK1, GUF1, GYPA, HAVCR1, HDAC6, HEBP1, HEMK1, HLA-DRA, HSD17B11, HSPG2, HTR5A, IGFBP3, IGKC, INTS3, ITPR1, JPT2, KBTBD2, KIF2C, KIF5C, LAMB4, LEPR, LIMCH1, LOC220594, LOC400084, LRRC14,
LSM14A, MAGI2, MARS1, MPIG6B, NALF1, NALF2, NPAS1, NPR1, NR0B1, NR0B2, NR3C1, NUCB2, PCGF2, PNMA2, POM121L9P, PPARG, RAC2, RBMX, RBPMS, REEP5, RELB, RIPOR1, RTCB, SH3BP5, SIGLEC8,
SLC14A2, SLC19A4P, SLC27A3, SMNDC1, SORBS3, SYK, TAF4, TBC1D1, THUMPD1, TNFAIP8, VAV3, WASHC3, ZNF451, ZNF768

Down-regulated or lower (87):
ABCB6, ABCC6, ACO2, ACOT7, ADGRB1, AKR1C1, AMOT, AMZ2, ANKRD12, ANXA2P3, ANXA7, API5, ARTN, ASGR2, ATG12, ATP5MG, ATP5MJ, AVEN, BAHD1, BRCA2, C6, CALCRL, CAPN1, CAPNS1, CAPRIN1,
CBFA2T2, CBS, CD81, CDK10, CDS2, CDV3, CEP290, CNOT4, COL6A1, COPB2, CORO1A, CRB1, CRISP3, CRK, CRYZ, CXCR1, CYB5B, CYP1A1, DPF2, ELK1, FAM53B, FASTKD1, FGFR2, FH, FN3K,
GLCE, GM2A, GNA15, GNAI3, GNG5, GNL3L, HNRNPL, HOXB6, HRH3, HSPA1A, HTR2C, HTR3A, HTRA1, IDH2, IGFBP1, IGFBP2, IL17RC, KCTD12, MCOLN1, MLLT11, MMP1, MOG, NCK2, P2RY13, PCM1,
PDIA6, POP4, PRKG1, RETREG2, RPL39L, TADA3, TARBP1, TGFB1, UBE3C, VPS72, ZSCAN12, ZYX

Gene set: CPC006 AGS 6H-phorbol-12-myristate-13-acetate (pma)-10.0
